Organism: Homo sapiens
Source: CM4AI KOLF21J CRISPRi Gene Perturbation Atlas, Harmonizome

Up-regulated genes (268):
DMBX1, CWH43, DOCK6, IL37, TRAPPC3, TBC1D3L, FPR1, SPDYE16, TMEM101, LIX1, PLAAT4, TEX53, DKK1, ZSWIM2, CNOT3, PRSS53, MBNL3, MTNR1B, EFCAB9, AIFM3, C2orf78, ANKRD63, SLCO2B1, AKR1D1, RGS21,
MAP3K11, HGD, RETNLB, LOC124900192, ORAI2, MIDN, COX7B2, CYP2E1, ROM1, TMEM254, ASB9, MAFF, ARHGEF38, FAM216B, DMP1, COL19A1, ZNF708, GJD3, PCDHGA1, ANKRD65, ZNF878, RNASE1, CTC1, RPL37, MPZL2,
NHERF4, DOK7, ALDH3B2, CCR10, SLC17A8, CD6, HES4, SLC35G5, ECHDC3, SLC32A1, PRKCZ, PTPN7, NYAP1, KRT17, COX5A, RAB7A, CTCF, POU2F3, APOL6, TMPRSS11F, GAL3ST2, TMEM64, VDR, BSN, AKR1B1,
DDX6, CEP250, PLAC8, FOXC2, SLC37A2, POLR2D, NAE1, FLT3LG, TECRL, PHACTR2, NDUFA12, VN1R2, NAA15, FAM167A, ZNF467, TEKT5, CFB, EDAR, ZNF827, BTBD7, LRRC32, PCDHB11, GBP2, SOX21, TCF23,
MZF1, MRPS18A, MAB21L2, POLR1D, OR2AJ1, GYS2, NUTM1, TMEM132E, COQ10A, OSTN, COX8C, PDK2, CFAP157, BCAR1, PPP1R9B, ATP5MGL, TMEM121, PDZD9, H4C3, RPL32, KRT15, KIRREL2, H3-5, MOG, GSDMA,
RPL4, ARL13A, RGPD3, THAP6, TRIM31, NATD1, CDH10, CRYBB2, WNT11, AGBL4, MAGIX, CCDC9B, SAP25, NPIPB4, NUTM2D, FSD2, LEP, FUT5, WBP2NL, PCDHA3, CFAP119, RAMP3, GRM6, KLHL10, VCAM1,
MB, RNASEL, APBB1IP, FOSL1, SH2B2, HSPE1, CTIF, CHRNB3, KCNA7, ZNF276, WNT9B, BRWD1, LPA, MAP7D2, TMEM275, ORM1, S100A11, CIDEC, TBC1D28, MEFV, SERPINA10, SLC45A2, PRPF40A, ADH6, SCARB1,
C10orf90, UGT1A8, TRIM59, HSF4, PPP1R3G, PABPC1, CEACAM6, CDHR4, CACNG2, APOL1, SCNN1G, BMP4, RPL27A, ANXA6, TPRKB, PRSS54, OR52A5, SDS, SLC28A3, M1AP, DPEP2NB, H1-10, DNAJC12, OR5H2, UBE2G2,
GML, BTNL2, NAA10, PRB2, MPP4, ZNF589, GRSF1, MRC1, RIIAD1, ANGPTL8, GPX2, CD247, SUDS3, APOH, ACP4, ACOT12, KCNA2, SACK1A, DOLK, EIF4E2, LNPEP, DEFB135, SYCP2, RBM5, MAT1A,
BTBD2, ZDHHC24, DYM, G0S2, NLRP2, FIMP1, ERI3, ANXA10, WDR93, PRSS56, MAP3K15, CPO, C8orf48, GNG13, IFIT1, SERTAD4, HSPB6, SLC17A7, MYADML2, CERKL, DOCK10, CNNM2, PCDHGB2, SIGLEC11, ARL5C,
EPX, GABRR2, OR7C1, GUCY2F, HMGB4, CDHR5, CEP126, OVCH1, ZAN, TRIM60, CLEC18C, LILRB5, CATSPERT, TSC1, RWDD2A, PSMD6, ZNF784, JPH2

Silenced gene: CTAGE9
